Organism: Mus musculus
Source: Enrichr library Gene Perturbations from GEO
Set type: genes differentially expressed after knockdown, knockout, mutation or overexpression of the named gene
Resource: http://www.ncbi.nlm.nih.gov/geo/

Up-regulated or higher (299):
Vbp1, Rpl41, Acta1, Ndufs2, Akr1a1, Prnp, Agl, Cd93, Gabarap, H2-K2, Psap, Ctsb, Tuba1b, Col4a2, Tubb6, Spp1, Cops6, Wdr1, Pkm, C1qc, Bgn, Hmgn1, Gm10845, Pabpn1, Esd,
Sspn, Copa, Lamp2, Ccl2, Pdlim3, Col1a2, Myadm, Tubb5, S100a11, Mdh2, S100a13, Ptp4a2, Chrnb1, Laptm5, Chrna1, Col5a1, Csf1r, Hspg2, Gpd1, Mpp1, Mef2d, Itm2b, Ank1, Reep5, Nucleolin,
Smad1, Rela, Sypl2, Serping1, Lilrb4b, Gpc1, Tradd, Calm2, S100a4, Myl1, Serp1, Peg3, Rpa1, Trp53inp2, Postn, Anxa2, Anxa1, Cyb5r3, Cdc42, Itgb1, Eif2s3x, Plin2, Tmod3, Hcfc1r1, Arhgdia,
Phlda3, Cdkn1c, Capn1, H2-Q7, Ldha, Lmo7, Lum, Jund, Cyba, Atp5c1-ps, Ccl9, Aamp, Cd99, Scn1b, Pld3, Tmsb10, Myl4, Marcks, Gpi1, Col1a1, Rbm3, Ifitm3, Apoe, C1qb, Lgals3,
Prss23, Ly6e, Oaz2, Ptms, Meg3, Map1lc3a, Gadd45a, Rpl19, H2-Ab1, Lgals1, Lypla2, Hp, Pgam2, Pkig, Lyz2, Nfe2l1, Ctsk, Atp6v0c, Npc2, Tuba1c, B2m, Rps7, Ppic, Ybx1, Gnas,
H2-Eb1, Mpeg1, Maged2, Dctn1, Prkar1a, Tuba1a, Hrc, Nutf2, Scarb1, Grn, Myod1, Tmem176b, Dynll1, Reep1, Col4a1, Casq1, Anxa4, C1qa, Nrep, Anxa11, Nptn, Ctsa, Capns1, Myom2, Fto,
Prmt1, Acta2, Cstb, Msn, Eno1b, Lgmn, Eef1a2, Myh1, Arpc2, Kcnj11, Ppp4c, Plpp1, Actr3, App, Cog6, Ly6a, Col6a1, Eid1, Cpe, Cd74, Col6a3, Anxa5, Tnni1, Rac1, Plp2,
Col3a1, Ppia, Tspo, Fkbp1a, Cfl1, Cited2, Shisa5, Atp2a1, Sec61a1, Gatm, U2af1, Sod3, Pltp, Serpina3n, Hif1a, Gapdh, Lmna, Pdha1, Napa, Rhob, Tmem119, Cd63, Ctss, Clu, Timp1,
Cfd, H19, Rrad, Emp1, Ctsd, Ftl1-ps2, Mybph, Mup1, Pgk1, Tagln2, Cpt1a, Eef1a1, Hspb8, Myog, Cd68, H2-K1, Ywhaz, Cox6a1, Vcl, Dnaaf10, Gm11847, Ptma, Serpinh1, Cebpa, Serpinb6a,
Tmsb4x, Akr1b8, Nisch, Tpm2, S100a6, Eno3, Laptm4a, Tyrobp, Srsf5, Crip1, H2-D1, Rps18-ps6, Sumo3, Tpi1, Ssr3, Col5a2, Grina, Rhoq, Ankrd1, Ywhah, Actg1, Schip1, Ifi211, Bin1, Rpl3,
Dap, Hspa5, Snx6, Col15a1, Azin1, Txn1, H2-Aa, Rcan1, Psmc6, Mgp, Gnai2, Zfand6, Erh, Col6a2, Ache, Rps28, Atp1b3, Igf2, Actb, Mt1, Selenof, Xirp1, Gamt, Tpm4, Brk1,
Arl6ip1, Stbd1, Mmp12, Tram1, Mfge8, Eln, Pgam1, Pdk4, Fbln2, Tef, Cltc, Gdi1, Cd53, H3f3b, Arl6ip5, Itm2a, Actc1, Mt2, Ctsl, Rplp0, Angptl2, Myh3, Lrp1, Ahnak

Down-regulated or lower (301):
Abcb4, Abcd3, Acadm, Aco2, Acot13, Actn3, Acyp1, Acyp2, Adsl, Adss1, Aimp2, Ak1, Aldoa, Amd2, Anapc5, Ank, Anxa6, Ap1ar, Ap4s1, Arf1, Arfgap2, Art1, Art3, Atf4, Atl2,
Atp5f1a, Atp5f1c, Atp5f1e, Atp5mk, Atp5pf, Atp5po, Bpgm, Bsg, Ca3, Cacna1s, Cbfb, Ccdc6, Ccng1, Cd24a, Chad, Chchd3, Ciao1, Cib2, Cisd1, Ckm, Ckmt2, Clip1, Cmbl, Coq10a, Coq9,
Cox17, Cox6c, Cox7a1, Cox7a2, Cox7b, Cox7c, Cox8b, Cs, Csde1, Ctnnb1, Cul3, Cyc1, Cystm1, Ddit4, Dscaml1, Dym, Ech1, Eci1, Egln1, Eif1, Eif3c, Eif3j1, Eif3k, Eif4a2, Elob,
Entpd4, Erdr1x, Etfa, Etfb, Fabp3, Fdft1, Fh1, Fkbp5, Fmc1, Fth1, Fxyd1, Fyttd1, Gaa, Gatd3a, Gcdh, Gcsh, Ginm1, Glrx3, Cycs, Gm10221, Gm11353, Gm15772, Gng5, Golga4, Gsk3a,
Gsn, Gstm5, Gyg1, H1f2, H2bc4, H3c14, Hadhb, Hba-a1, Hba-a2, Hbb-b1, Hbb-b2, Hgs, Higd2a, Hikeshi, Hint1, Hk1, Hspa8, Hspa9, Hspe1, Idh2, Idh3a, Idh3g, Imp3, Ilrun, Inmt,
Isca1, Jtb, Kcmf1, Kif1c, Klf9, Klhl21, Kmt5a, Ldb3, Lpin1, Lpl, Map1lc3b, Mapk12, Mb, Mfn1, Mgst3, Micos10, Mlf1, Morf4l1, Mpc2, Pfn2, Mrpl23, Mrpl30, Mrpl51, Mrps21, Mstn,
Mtch2, Mtfr1l, Myh4, Myh7, Myl2, Myl3, Myom1, Myoz1, Ncbp2as2, Ndrg2, Ndufa11, Ndufa5, Ndufa6, Ndufa7, Ndufa8, Ndufab1, Ndufb10, Ndufb11, Ndufb2, Ndufb3, Ndufb5, Ndufb6, Ndufb8, Ndufb9, Ndufc1,
Ndufs3, Ndufv2, Nek7, Nipsnap2, Nomo1, Nop10, Npc1, Nrap, Oaz1-ps, Ociad1, Oxct1, Paip2b, Park7, Pdcd5, Pde4dip, Pdhb, Pfkm, Pgm2, Phka1, Phpt1, Phyh, Pkia, Pla2g12a, Plac9, Pnpla2,
Polr2m, Ppm1a, Ppp1cb, Ppp1r3c, Prdx1, Prdx3, Psma6, Psma7, Psmb3, Psmc2, Psmd1, Psmd8, Psme4, Ptp4a3, Pttg1, Pxmp2, Pygm, Rab12, Rbm38, Rdx, Retreg1, Rmnd5a, Rnaset2a, Rnf10, Rnf11,
Rnf167, Rpl13, Rpl22l1, Rpl23a, Rpl36, Rpl37, Rpl7, Rpl7a, Rpl8, Rps16-ps2, Rps2, Rps27rt, Rps3a1, Rsrp1, Rtn2, Ryr1, Sar1b, Scd1, Sdhb, Sdhc, Sdhd, Sh3bgr, Six2, Skp1, Slc25a11,
Slc25a25, Slc25a4, Slc2a4, Smpdl3a, Smyd1, Snrp1c-ps2, Snrpb, Snrpd2, Sod1, Sprr1b, Sqstm1, Ss18l2, Stk40, Suclg1, Svil, Tab2, Tcea3, Me1, Timm23, Timm8b, Timp3, Tle5, Tmem147, Tnks2, Tnnc1,
Tnnc2, Tnnt3, Tpm3, Tpt1, Tuba8, Ubac1, Ubc, Ube2b, Ube2g1, Ube2l3, Ubl3, Uqcc2, Uqcr11, Uqcrb, Uqcrc1, Uqcrc2, Uqcrh, Uqcrq, Usp2, Vdac3, Wnk2, Xpr1, Ybx3, Zfp91, Zfp94,
Zwint

Gene set: Dmd Deficiency mouse GSE897 sample 906
Study: GSE897
